Gene list: CPC006 VCAP 6H-pi 103 hydrochloride-11.1
Species: Homo sapiens
Database: Enrichr library LINCS L1000 Chem Pert
Set type: genes differentially expressed after treatment with a drug or compound
Resource: https://clue.io/

Up-regulated or higher (73):
- AGO2 (argonaute RISC catalytic component 2)
- AKR1C3 (aldo-keto reductase family 1 member C3)
- ALG12 (ALG12 alpha-1,6-mannosyltransferase)
- ALOX5AP (arachidonate 5-lipoxygenase activating protein)
- ANAPC5 (anaphase promoting complex subunit 5)
- APIP (APAF1 interacting protein)
- ARID4B (AT-rich interaction domain 4B)
- ATF2 (activating transcription factor 2)
- ATF5 (activating transcription factor 5)
- ATP6V1F (ATPase H+ transporting V1 subunit F)
- AURKB (aurora kinase B)
- BAIAP2 (BAR/IMD domain containing adaptor protein 2)
- BCL6 (BCL6 transcription repressor)
- CALD1 (caldesmon 1)
- CALU (calumenin)
- CAPN10 (calpain 10)
- CAPN9 (calpain 9)
- CASP6 (caspase 6)
- CBFA2T2 (CBFA2/RUNX1 partner transcriptional co-repressor 2)
- CCT6A (chaperonin containing TCP1 subunit 6A)
- CDH17 (cadherin 17)
- CEP68 (centrosomal protein 68)
- CLCN7 (Cl-/H+ antiporter 7)
- CLEC4A (C-type lectin domain family 4 member A)
- CLPX (caseinolytic mitochondrial matrix peptidase chaperone subunit X)
- CLU (clusterin)
- CNOT7 (CCR4-NOT transcription complex subunit 7)
- COA1 (cytochrome c oxidase assembly factor 1)
- COMMD8 (COMM domain containing 8)
- CRH (corticotropin releasing hormone)
- CXCL11 (C-X-C motif chemokine ligand 11)
- CYTH2 (cytohesin 2)
- DCPH1 (damage control phosphatase 1)
- DLGAP4 (DLG associated protein 4)
- DSG2 (desmoglein 2)
- DST (dystonin)
- DUSP7 (dual specificity phosphatase 7)
- ENSA (endosulfine alpha)
- EPS15 (epidermal growth factor receptor pathway substrate 15)
- ETV2 (ETS variant transcription factor 2)
- FUBP1 (far upstream element binding protein 1)
- GART (phosphoribosylglycinamide formyltransferase, phosphoribosylglycinamide synthetase, phosphoribosylaminoimidazole synthetase)
- GTF2H2B (general transcription factor IIH subunit 2B (pseudogene))
- HIGD1B (HIG1 hypoxia inducible domain family member 1B)
- HIGD2A (HIG1 hypoxia inducible domain family member 2A)
- IGF1R (insulin like growth factor 1 receptor)
- IGHM (immunoglobulin heavy constant mu)
- JPT2 (Jupiter microtubule associated homolog 2)
- KCND3 (potassium voltage-gated channel subfamily D member 3)
- KIF15 (kinesin family member 15)
- MARS1 (methionyl-tRNA synthetase 1)
- MIA2 (MIA SH3 domain ER export factor 2)
- MPP3 (MAGUK p55 scaffold protein 3)
- MTERF3 (mitochondrial transcription termination factor 3)
- NAXD (NAD(P)HX dehydratase)
- NEU2 (neuraminidase 2)
- NOL3 (nucleolar protein 3)
- NOTCH1 (notch receptor 1)
- NPHP4 (nephrocystin 4)
- NR2E3 (nuclear receptor subfamily 2 group E member 3)
- NRTN (neurturin)
- OAT (ornithine aminotransferase)
- PKP3 (plakophilin 3)
- PVR (PVR cell adhesion molecule)
- RABL6 (RAB, member RAS oncogene family like 6)
- RASGRF1 (Ras protein specific guanine nucleotide releasing factor 1)
- SASH3 (SAM and SH3 domain containing 3)
- TAX1BP1 (Tax1 binding protein 1)
- TEP1 (telomerase associated protein 1)
- TM4SF1 (transmembrane 4 L six family member 1)
- USP29 (ubiquitin specific peptidase 29)
- XK (X-linked Kx blood group antigen, Kell and VPS13A binding protein)
- ZNF10 (zinc finger protein 10)

Down-regulated or lower (78):
ARAP3 GPX7 RFX5 SESN1 CCPG1 QTMAN RNMT PSMG1 DNAL4 GIP CFLAR PRKACA CROCC CHMP6 RXYLT1 AIP CEP290 CPE ABHD2 HPX TNIP1 GOLGB1 ATP5F1C COBLL1 BGN
HERC6 GRIN2C ICAM3 GRIA3 GABPB1 HEATR1 DHRS9 FTCD LPGAT1 RMC1 GPX1 JADE2 CADM3 LAMA3 ESS2 CTTN BTC HS3ST1 ASF1A FBXO9 ATRN CHST3 ETV6 BNC2 CAPRIN2
GFER GNAS ENPP1 CDV3 EED COASY ARHGAP35 CDC14B ACTN4 GAA CLPTM1 DOC2B LIPA DPP6 HEMK1 DTNB ADGRB1 AKR1C1 HLA-DRA GGTLC2 RRP8 FGA ADAM20 IDE MRPL19
NPC1 ARHGEF2 FGF2
